Organism: Mus musculus
Source: Enrichr library SysMyo Muscle Gene Sets
Set type: genes differentially expressed in disease samples or models against controls
Resource: http://sys-myo.rhcloud.com/

Up-regulated or higher (181):
Cdkn1a, Csrp2, Clic1, Akr1b8, Lox, Psat1, Npnt, Cd276, Ptprc, Mpeg1, Hexa, Eif1a, Pclaf, Lilrb4b, Timp1, Plagl1, Fcgr2b, Spg21, C3ar1, Ccr5, Otulinl, Capn6, Myf5, Rpl3, Peg3,
Dlk1, Vcan, Maged2, Ctss, S100a4, Tubb2a, Actr3, Chrng, Lgmn, Tmem176a, Gamt, Myl4, Capg, Apoe, BC037034, Fcgr1, Stbd1, Ifi30, Nes, Tmem37, Ccr2, Eno1b, Tceal9, Abracl, Acta2,
Ctsc, Mt2, Cd52, Cxcr4, Myh3, Sap30, Anln, Cd72, Csrp3, Nme1, Plp2rt, Maged1, FXYD5PRDX4, Adam8, Runx1, S100a11, C1qc, Id2, Mki67, Cacng1, Pdia6, C1qb, H2-Eb1, Ccl2, Myod1,
Arg1, PPIBPSTPIP1, Cdkn1c, Ccl7, Grn, Mybph, Clcn5, Col8a1, Thbs1, Lcp1, C1qa, Plac8, Tmem176b, Ctsh, Rrad, Jpt1, Sec61a1, Tmsb10b, Plekho1, Cd68, Cd63, Gatm, Lst1, Rb1, Cnn3,
Ddc, Ankrd1, Ankrd2, Phlda3, Ftl1, Chrna1, Smc2, Rpl13a, Mmp12, Postn, Anxa4, Cks2, Cyba, Cd53, Eno1, H2ac25, Zfp568, Pdpn, Faap20, Napsa, H2-Aa, LGALS3BIRC5, Spp1, Lsp1, Evi2a,
Ctsa, E2f8, Sirpa, Lrrn1, Dynll1, Cstb, Myl6b, Tuba1a, Bex1, Adam19, Ccl9, Tnc, Laptm5, Ly86, Adcy7, Anxa1, Cotl1, Lyz2, C1qtnf3, Armcx2, Mest, Sox11, Serpinb6a, Tubb6, Tubb5,
S100a6, Kdelr3, Enah, Rbm3, Hspa5, Bcl2a1a, Stmn1, Mt1, Casp3, Plp2, Basp1, Dlgap4, Ftl1-ps1, Aif1, Ctsz, Galk1, Apbb1ip, Anxa2, Serpina3n, Manf, Myh8, Cdk1, Col5a2, Tmsb10, Tnnt2,
Tubb3, Cdh2, Tyrobp, Myog, Ifi204, Dap

Gene set: MGS112 Murine diaphragm age28d mdx v ctl PMID 14681298
Study: PMID:14681298
